# CPC015 MCF7 6H-doxorubicin hydrochloride-10.0

Organism: Homo sapiens
Source: Enrichr library LINCS L1000 Chem Pert
Set type: genes differentially expressed after treatment with a drug or compound
Resource: https://clue.io/

Up-regulated or higher (33):
- APMAP (adipocyte plasma membrane associated protein)
- APOA1 (apolipoprotein A1)
- ATP6V0A2 (ATPase H+ transporting V0 subunit a2)
- BRWD1 (bromodomain and WD repeat domain containing 1)
- CDKL3 (cyclin dependent kinase like 3)
- CHML (CHM like Rab escort protein)
- COX7C (cytochrome c oxidase subunit 7C)
- CPA2 (carboxypeptidase A2)
- DCAF11 (DDB1 and CUL4 associated factor 11)
- DDX28 (DEAD-box helicase 28)
- EPS8 (EGFR pathway substrate 8, signaling adaptor)
- ESR1 (estrogen receptor 1)
- G6PC2 (glucose-6-phosphatase catalytic subunit 2)
- HUNK (hormonally up-regulated Neu-associated kinase)
- HUS1 (HUS1 checkpoint clamp component)
- IGKC (immunoglobulin kappa constant)
- KDM4A (lysine demethylase 4A)
- LIN7A (lin-7 cell polarity scaffold A)
- LMF2 (lipase maturation factor 2)
- MLEC (malectin)
- NCK2 (NCK adaptor protein 2)
- NEU2 (neuraminidase 2)
- NPAS1 (neuronal PAS domain protein 1)
- NPTN (neuroplastin)
- NR2E3 (nuclear receptor subfamily 2 group E member 3)
- PTPRC (protein tyrosine phosphatase receptor type C)
- PVALB (parvalbumin)
- PVR (PVR cell adhesion molecule)
- TAF4 (TATA-box binding protein associated factor 4)
- TBC1D1 (TBC1 domain family member 1)
- TGM2 (transglutaminase 2)
- TNFAIP8 (TNF alpha induced protein 8)
- TOX4 (TOX high mobility group box family member 4)

Down-regulated or lower (25):
ARL6IP4, BLOC1S1, DCBLD2, ATP9A, GPR161, CD4, HESX1, ATP2C1, AGK, SMNDC1, BBX, EHD1, CARMIL1, ASIC2, ATP2A3, CEP85, ASMT, GNA14, EXOC3, CD3G, ALDOC, GPATCH8, BABAM2, RAI14, CD33
